# CPC013 MCF7 6H-BRD-K86761848-10.0

Organism: Homo sapiens
Source: Enrichr library LINCS L1000 Chem Pert
Set type: genes differentially expressed after treatment with a drug or compound
Resource: https://clue.io/

Up-regulated or higher (54):
- ABI2 (abl interactor 2)
- ACO2 (aconitase 2)
- ADH5 (alcohol dehydrogenase 5 (class III), chi polypeptide)
- ADRA2A (adrenoceptor alpha 2A)
- ADRA2B (adrenoceptor alpha 2B)
- AGAP2 (ArfGAP with GTPase domain, ankyrin repeat and PH domain 2)
- AMDHD2 (amidohydrolase domain containing 2)
- ARID5B (AT-rich interaction domain 5B)
- ATP2A3 (ATPase sarcoplasmic/endoplasmic reticulum Ca2+ transporting 3)
- BTBD2 (BTB domain containing 2)
- C5 (complement C5)
- CACNG4 (calcium voltage-gated channel auxiliary subunit gamma 4)
- CACNG5 (calcium voltage-gated channel auxiliary subunit gamma 5)
- CACYBP (calcyclin binding protein)
- CARMIL1 (capping protein regulator and myosin 1 linker 1)
- CASKIN2 (CASK interacting protein 2)
- CCL25 (C-C motif chemokine ligand 25)
- CDC20 (cell division cycle 20)
- CDH3 (cadherin 3)
- CEP85 (centrosomal protein 85)
- CLPX (caseinolytic mitochondrial matrix peptidase chaperone subunit X)
- COPS8 (COP9 signalosome subunit 8)
- COPZ2 (coat protein complex I subunit zeta 2)
- CPNE6 (copine 6)
- CRB1 (crumbs cell polarity complex component 1)
- CRISP1 (cysteine rich secretory protein 1)
- DCAF10 (DDB1 and CUL4 associated factor 10)
- DENR (density regulated re-initiation and release factor)
- DSG2 (desmoglein 2)
- EDA (ectodysplasin A)
- EIF1AX (eukaryotic translation initiation factor 1A X-linked)
- ESR1 (estrogen receptor 1)
- FAIM (Fas apoptotic inhibitory molecule)
- FBXL12 (F-box and leucine rich repeat protein 12)
- GLP2R (glucagon like peptide 2 receptor)
- GPR22 (G protein-coupled receptor 22)
- HEMK1 (HemK methyltransferase 1, mitochondrial release factors N(5)-glutamine)
- HOMER2 (homer scaffold protein 2)
- HSD17B11 (hydroxysteroid 17-beta dehydrogenase 11)
- IFNA2 (interferon alpha 2)
- JPT2 (Jupiter microtubule associated homolog 2)
- NAXD (NAD(P)HX dehydratase)
- NOTCH1 (notch receptor 1)
- NPHP4 (nephrocystin 4)
- PKP3 (plakophilin 3)
- RAD50 (RAD50 double strand break repair protein)
- RASGRF1 (Ras protein specific guanine nucleotide releasing factor 1)
- SMNDC1 (survival motor neuron domain containing 1)
- SNCA (synuclein alpha)
- SPAG7 (sperm associated antigen 7)
- SPP1 (secreted phosphoprotein 1)
- TRIM13 (tripartite motif containing 13)
- ZWILCH (zwilch kinetochore protein)
- ZWINT (ZW10 interacting kinetochore protein)

Down-regulated or lower (35):
ADAMTS8 AGXT ALDOA APOC4 APOOL ARMH3 BSPRY CASP1 CD320 CEND1 CHEK2 COL11A2 DDX47 DYNC1LI2 EHBP1 EIF2B3 ELOVL6 HNRNPH2 HSPH1 IGHM IMPG1 NPEPL1 NQO2 NR3C2 NRP1
PKLR PPP1R14B REEP4 RNMT RPA1 RREB1 RRP1B SOX11 UTP25 WASHC3
